BRD-K07303502_Arachidonyl trifluoro-methyl ketone_A549_6.0_h_80.0_um
Homo sapiens, Harmonizome dataset LINCS L1000 CMAP Signatures of Differentially Expressed Genes for Small Molecules

Set type: small molecule perturbation
Association: gene-small molecule associations by differential expression of gene following small molecule perturbation
Measurement: gene expression by L1000 assay

Increased expression (159):
IGKV4-1, INHBA, RRAD, ATP6V1G1, SAT1, ATF4, HSPA1A, KLF2, LDLR, BTG1, NR4A1, DDIT3, HSPA6, CD55, TRIB3, VCAN, H2BC12L, IGFBP5, FOXN3, CXCL8, CLU, TSC22D3, SLC3A2, NR4A2, UPP1,
GPC3, NEFL, NPR3, PMAIP1, XBP1, RGS2, GRB10, MUC5B, GEM, COL9A3, MLF1, IFI27, CPM, FNDC3A, IFI6, TARS1, TREM1, NR4A3, EIF5A, TRIB1, ZFP36, RYBP, TUFT1, NEAT1, HMOX1,
IGKV1-5, PTGS2, DDIT4, CD36, RBP4, ARG2, DUSP1, CAPN6, PPP1R15A, ISG20, IGL, CRISPLD2, PRKACB, GFPT1, H2BC8, CLGN, CEBPA, GAREM1, CDKN1C, FOXO4, JCHAIN, IGF2R, SLC38A1, SPINT2, KRT18,
RGCC, NEBL, IER5, TCEAL9, TMEM47, DNAJB1, ITIH5, IFRD1, HERPUD1, GABARAPL1, IGHM, GRN, OSER1, ASNS, FOLR1, ATP2A3, MAP7, GULP1, PLBD1, JUN, SLC2A3, PPARG, TMEFF1, MBNL2, ADM,
RND1, LIMCH1, TUBB2A, 1060P11.3, BAG3, KLF4, AKAP13, ME1, RHOB, FGL2, TSC22D1, SERPINA1, TES, PELI1, DUSP6, LGALS8, ISG15, GADD45B, IL6, TNFAIP3, DUSP5, HBP1, DNAJB9, H2BC5, SPINK1,
KLF6, TBPL1, DESI2, HSPD1, H2AC6, SERPINE1, FHL2, CDKN1A, COL1A2, CHIC2, H2BC12, KLHL24, LARP6, GABBR2, CREM, NFIL3, EPAS1, DNAJB4, FOS, S100P, RGS5, HSPH1, GADD45A, HSPA5, NEU1,
C5AR1, FOSB, HCAR3, MAP1LC3B, EFNB2, SERPINH1, ENPP1, CEBPG, ATF3

Decreased expression (65):
ABCE1, ALDH3A1, ANXA7, ARL4C, ASCL1, ASPH, AURKA, B3GNT1, B4GALT5, BLCAP, CBFB, CCL2, CCNA2, CDC25A, CDC42EP4, CDCA4, CENPA, CEP55, CIAPIN1, COG2, CTSO, CXCL9, CYFIP1, DKC1, EFEMP1,
EXOSC4, FAM3C, FBXO9, GPM6B, GPRC5B, HPGD, IMP3, JADE2, KAZN, KIF18B, KIF20A, LAMP5, LMNB2, NDRG2, NOP16, NT5DC2, PI3, PIP4K2B, PLK1, POLR1C, PON2, PRP4K, PTPRZ1, PUF60, RARRES1,
RPIA, RRM2, RRS1, SMAD3, SNRPE, SRI, SRSF1, SULF1, SUV39H1, TFAP2A, TMF1, TNS3, TOP2A, TSKU, UBE2C
